Organism: Homo sapiens
Source: PTMsigDB
Category: sites that change under a drug in P100 assays

Proteins with sites that go up (2):
- DPF2 (double PHD fingers 2): S142 up; PMID 162278
- NFATC2IP (nuclear factor of activated T cells 2 interacting protein): S204 up; PMID 162278

Proteins with sites that go down (3):
- JUND (JunD proto-oncogene, AP-1 transcription factor subunit): S100 down; PMID 162278
- RPL12 (ribosomal protein L12): S38 down; PMID 162278
- TMPO (thymopoietin): S306 down; PMID 162278

Signature: VORINOSTAT HMS
